Set: CABIN1 KD human GSE45295 sample 2237
Species: Homo sapiens
Database: Enrichr library Gene Perturbations from GEO
Study: GSE45295
Set type: genes differentially expressed after knockdown, knockout, mutation or overexpression of the named gene
Resource: http://www.ncbi.nlm.nih.gov/geo/

Up-regulated or higher (337):
ABCB1, ABCG1, ABHD3, ACTC1, ADAM19, ADGRA2, ADRA2A, AIF1L, AK3, AKAP12, ANG, AOX1, APEX2, APLP1, APOBEC3B, APOC1, ARMCX2, ASRGL1, ASZ1, BBOX1-AS1, BLVRB, BTBD19, C2CD4C, C5, C5orf15,
C5orf46, C6orf141, C9orf40, CA11, CAMK2N1, CARD6, CARD8-AS1, CARMIL3, CBR3, CCNE2, CCNYL1, CENPK, CFAP418, CFB, CGA, CHL1, CHRNA9, CHST8, CLGN, CLU, CMC1, CNEP1R1, CNN3, COL15A1, COL1A1,
COL5A1, COL5A2, COPZ2, COX6B2, CPE, CPED1, CPM, CREB5, CRIP1, CRLF1, CRY1, CRYAB, CSRNP1, CTHRC1, CYB5R2, CYP20A1, CYP24A1, CYSRT1, CYSTM1, DAPL1, DDIT4L, DDX60, DDX60L, DENND6A, DKK1,
DLEU2, DMBT1, DNAJC12, DNAJC28, DNER, DPY19L2P4, DSP, DUSP5, E2F8, ELOVL2, ELOVL4, ENPP1, EOGT, EP300-AS1, EPCAM, ETV4, F11R, F2RL1, F8, F8A1, FAM111B, FAM177A1, FANK1, FBLN2, FBLN5,
FBLN7, FBXO2, FBXO32, FCGR2A, FKBP1B, FMNL3, FUT8, FZD10, GCA, GCH1, GCHFR, GCNT1, GCNT2, GDF15, GIP, GLIPR2, GPR137B, GPX7, GSTO2, H1-0, H1-1, H1-3, HAS2, HEATR5A, HERC5,
HERPUD2, HOOK1, HOTAIR, HOXD-AS2, HSPA2, HYAL1, ICAM1, IFIT2, IFIT3, IGF1, IGFBP5, IGFBPL1, IL1R1, IL1RAP, IL7R, INSL4, ISG15, ITGA1, ITGA11, ITGA5, ITGA6, KCNK15, KDELR3, KIAA0040, KLF10,
LACTB2, LGMN, LGR6, LHX2, LINC00327, LINC00471, LINC00942, LINC01140, LINC01590, LINC03124, LINGO2, LOC100287290, LOC100288092, LOC100506076, LOC100506266, LOC100506357, LOC100506591, LOC100506748, LOC100506761, LOC100506922, LOC100506948, LOC100507063, LOC100507263, LOC100507547, LOC100509764,
LOC101927604, LOC153684, LOC283357, LOC286126, LOC375196, LOC79999, LOC81691, LOXL1-AS1, LRMDA, MAFF, MAGEB6, MAP2, MATCAP2, MATN2, MBIP, MCOLN3, MDK, MFAP2, MGC70870, MOSPD1, MPV17L2, MSRA, MT-CO3, MUC1, MYO5C,
NCEH1, NCF2, NCKAP5, NCR3LG1, NDNF, NEURL1B, NIBAN1, NID1, NINJ2, NME6, NOSTRIN, NRIP3, NTN3, ODAD4, OGFRL1, OLFML2A, PCOLCE-AS1, PCOLCE2, PCOTH, PCP4, PDCD4-AS1, PDE1C, PDGFRL, PGCKA1, PIERCE2,
PKIG, PLAUR, PLEKHA5, PLS1, POC1B, POGLUT2, POPDC1, PROS1, PRPH, PRTFDC1, PSMB9, PTGR2, PTGS1, PYCARD, RAB27A, RABAC1, RAET1E, RARRES2, RBM14-RBM4, RDM1, REEP3, RERG, RFLNB, RHOBTB1, RIBC2,
RIPPLY3, RNASE4, RPL21P19, RPL7AP9, RPS4XP6, SACK1B, SALL4, SAT1, SCAMP1-AS1, SCARA3, SDC1, SDC4, SDHAF3, SECISBP2L, SEPTIN3, SGMS1, SGPP1, SH3YL1, SKIDA1, SLAIN1, SLC12A8, SLC18B1, SLC27A2, SLC2A3, SLC44A3,
SLC49A4, SPA17, SPATA2L, SPC25, SPHK1, SPINK13, SPINK4, SPINK5, SPINT2, SPRTN, ST3GAL5, STK38L, SUGCT, SYPL2, SYT17, TAF1A-AS1, TAF7L, TEK, TEKT4P2, TESK2, TFAP2C, TFPI2, THBS3, TIMP4, TLCD2,
TLE2, TMED7, TMEM139, TMEM154, TMEM92, TMPRSS3, TMSB15A, TNFSF10, TNFSF15, TNNC1, TNNT1, TOX, TP53INP2, TRIM22, TRIM37, TSPAN12, TSPAN18, TUBB4A, TVP23B, TYRP1, UCP2, UGT1A4, ULBP2, VSIG10L, WDR76,
ZBTB34, ZBTB41, ZDHHC2, ZKSCAN3, ZNF213-AS1, ZNF28, ZNF311, ZNF354A, ZNF367, ZNF680, ZNF813, ZNF823

Down-regulated or lower (263):
VPS28, KANK4, LGSN, YRDC, ARHGAP19, LOC100379224, IPO13, INTU, PRDM7, LINC00960, RNF121, HEATR5B, RPL22L1, PURPL, BGLAP, HYMAI, SOX12, ZNF488, NANP, RILPL1, UBFD1, LRRN1, LOC100510086, HACL1, IFNAR2,
C1orf198, EGR1, WARS1, SNORD104, LOC100129104, CLHC1, CAB39, SMKR1, LOC283861, WDR70, ZNF674-AS1, ZBED8, OSGEP, PLD6, LOC100129406, SAPCD2, NEU3, KIAA1549, H2BC21, RASD1, ECSIT, GPX3, SNORD8, TGIF2, WDR46,
LOC285178, EID3, BCDIN3D, LOC646762, SFXN4, RSAD1, LOC100287387, ERI3, AARS1, WDR81, ERAL1, LINC01012, H2AC8, MGC27345, LOC101927151, AKR1C1, H4C8, ADGRL4, ZFAND2A, USP40, PPP6R1, PLAC8, FOXC1, ZNF436-AS1, SLC7A5P2,
PIH1D2, LTA4H, AJUBA, GAFA3, ANKRD20A9P, MIR181A2HG, DDX54, MSS51, DANCR, LOC100506259, DKFZP586I1420, POLQ, RTL8C, LOC102606465, STARD13-AS, PDCD2L, VIPR1, PLGLB1, WDCP, LOC286437, LOC100131564, MIR30C2, TVP23C, MRPL46, RPS23,
CCDC6, STC2, PIF1, PRPF6, SF3A2, CACUL1, LOC728061, SPR, HSD3B7, CYTH1, POP1, EPB41L4A-AS1, DARS2, RAB24, SLC3A2, ACIN1, DHPS, ZDHHC11, HMOX1, NAALADL2, LOC100287024, MID1IP1, RNF41, NFYC-AS1, ABCF3,
FBXL2, PIP4K2B, NPM3, LIG3, TMEM41B, MEGF6, CPPED1, LOC100507487, LOC100129917, IRF1, GRB14, PLGLA, TOGARAM2, LOC221272, NOB1, PGBD4, LOC727820, PPRC1, HSD17B2, H3C10, LOC100272216, SLC9B2, LOC100510557, EYA1, G0S2,
AHRR, IL10RB-DT, PSORS1C3, RAB3A, POLR1E, DNAJC17, SNHG7, KDM4A, PIK3IP1-DT, UQCRC1, AGBL1, COL25A1, OGT, NOP9, LOC151878, CABIN1, EFCAB3, DHRS3, LINC01133, CRY2, DRC9, TTC27, LINC02912, RBM5, TAF4B,
CLASRP, CC2D2A, OXSM, C9ORF38, SLC16A14, LOC100134822, LOC100132057, GTF3C5, SMG1P2, KLHL11, WNT10B, FTSJ3, TENT5B, PSMD6-AS2, SCAI, FAM87A, SCO2, ALDH3A1, EIF3C, NSMAF, WNT7B, MARCHF5, FAM219B, INTS13, SNRNP35,
UBE2G2, LOC100128868, OMA1, BAGE4, METRNL, PELP1, SNORA21, CLNS1A, SNHG8, LOC100129436, ADAM1A, ZNF565, GUSBP2, PRKCSH, MAP3K15, LOC100505960, RRN3P3, KIZ, IFT88, MED20, HIPK1-AS1, DEDD2, HARS2, UTP23, KANK3,
TMOD4, DAPK1, THNSL1, DKFZP586B0319, LOC648556, TBC1D8, H2AC6, OR2B2, SLC25A25-AS1, GFOD1, PRDM10, DCAF4L1, MCMDC2, ZBTB11, PRKG2, TMUB2, PRR34-AS1, TBC1D19, EPN2-AS1, CYTOR, RPS16P5, CFAP73, TIGD1, LINC01963, GPATCH3,
NUDT16L1, NPTX1, GAFA1, ERMAP, MLH3, DYNC2LI1, GUSBP15, RRAGB, TLCD1, ENGASE, PCSK9, CCHCR1, GFPT2
